Organism: Mus musculus
Source: Enrichr library Drug Perturbations from GEO
Set type: genes differentially expressed after treatment with a drug or compound
Resource: http://www.ncbi.nlm.nih.gov/geo/

Up-regulated or higher (324):
A4galt, Abhd16a, Acly, Actn1, Adgrg1, Agap1, Ahcyl1, Akap12, Alad, Anapc5, Ankfy1, Ankrd1, Anp32b, Anxa2, Anxa6, Ap2m1, Arf5, Arfgap2, Arhgap1, Arl2, Arl2bp, Arl4c, Arl6ip1, Arl6ip4, Atf4,
Atox1, Atp6v0e2, B2m, Bag2, Basp1, Bbln, Bcar1, Bdnf, Bscl2, Bud31, Ccdc186, Ccl2, Ccn2, Cct3, Cd24a, Cdkn1a, Cebpb, Cebpd, Cfl1, Chd4, Chtf8, Ciao1, Cited2, Cldn4, Cnpy2,
Copa, Copb2, Cox7c, Cp, Cpne3, Csf1, Ctsd, Cxcl1, Cxxc1, Cyb5a, Cyba, Cyc1, Dcaf12, Ddit4, Dhrsx, Dnmt1, Dpf2, Dusp1, Dvl1, Dynll1, Edn1, Eef1a1, Eif3g, Eif4a2, Elf3,
Elovl1, Eno1b, Entpd4, Epn2, Erdr1x, Ero1a, Errfi1, Esd, Fam120a, Fbl, Fdft1, Fdps, Fkbp8, Fmnl3, Foxj1, Foxm1, Fst, Fth1, Ftl1-ps2, G6pdx, Gaa, Galnt2, Gar1, Gars1, Gdf15,
Get3, Glg1, Glipr2, Gm10221, Gm10709, Gm11353, Gm15772, Gnai3, Gnas, Gnb2, Gng12, Gtf2b, H2-T18, H2ac6, H2af-ps2, H3f3b, H6pd, Hdac5, Hdac6, Hdgf, Herc1, Herpud1, Hint1, Hmgb3, Hmgn1,
Hsd17b12, Hspg2, Hypk, Dap, Ifi30, Ifitm3, Ifngr2, Ift88, Igf2bp2, Immt, Itga3, Itgb1, Bri3, Itpk1, Jagn1, Junb, Jund, Jup, Klf6, Krt86, Krtap5-1, Lamc2, Lcn2, Llgl2, Lmna,
LOC67527, Lpcat3, Lrrc59, Lrrc8a, Lta4h, Ly6c1, Ly6e, Maf1, Mapkapk2, Marcksl1, Mark2, Mcm2, Mcm5, Mcm7, Mcrip1, Mid1ip1, Mknk2, Mogs, Morf4l1, Mt2, Mt3, Mtpn, Myl12a, Mypop, Nadk,
Nav2, Ndufa7, Ndufv1, Nelfa, Nfkb1, Nfkbia, Nipsnap2, Noct, Nomo1, Nop53, Nup54, Oaz1-ps, Ociad1, Osbpl5, Pabpc1, Pam16, Pax8, Pcbp1, Pcdha12, Pcid2, Pcolce, Pde7a, Pdgfa, Pdia3, Pea15a,
Per1, Phpt1, Pim3, Pla2g1b, Plac8, Plgrkt, Plk3, Plp2, Plxnb2, Polr2f, Ppp1r18, Ppp2r1a, Ppp2r5c, Ppp4c, Psen1, Psma5, Psma6, Psmb3, Psmd3, Psmd5, Psmg4, Ptms, Ptpn1, Ptpn9, Pum3,
Rac1, Ralbp1, Rap1gap, Rbm4b, Rbms1, Rbpms, Rela, Rhob, Rhog, Rnasek, Rnf10, Rnf167, Rogdi, Rpl10, Rpl22l1, Rpl27a, Rpl34, Rpl41, Rpl6, Rpl7a, Rpl8, Rps16-ps2, Rps18-ps6, Rps27a, Rps6,
Rps7, S100a6, Sar1a, Scarb1, Scd2, Sec16a, Selenbp2, Senp3, Serinc3, Serpina3g, Serpine1, Sf3a2, Sf3b1, Sfr1, Sgce, Sgk1, Sgta, Shroom3, Sinhcaf, Siva1, Ski, Slc25a25, Slc3a2, Slc6a9, Smarcc1,
Snrp1c-ps2, Snrpd3, Sox11, Sox4, Sprr2e, Sqle, Srebf1, Srp68, Srsf6, Srsf9, Stoml2, Sumo1, Surf4, Sypl1, Tax1bp3, Tcf19, Tff1, Thap4, Thrap3, Timm17b, Tle5, Tmed2, Tmsb10, Tpi1, Tpm1,
Trp53, Tsc22d1, Tuba1a, Tubb3, Txnl4a, U2af2, Ubap2, Ubc, Ube2l3, Ube2s, Uck1, Unc119b, Vars1, Vps72, Wdr77, Ybx1, Yif1a, Yipf4, Ywhaz, Zfand5, Zfp35, Zfp422, Zfp740, Zfr2

Down-regulated or lower (276):
Aamp, Acaa2, Acadl, Acsm2, Actg1, Adcy6, Adh5, Adh7, Ahnak, AI506816, Akr1a1, Alyref, Anp32e, Anxa4, Anxa5, Ap1ar, Ap3d1, Arf1, Arl1, Arpc2, Atp5f1a, Atp5mk, Atp6v1c1, Atp6v1g1, Atraid,
Azin1, Babam1, Banf1, Bmi1, Bnip3l, Bok, Brca1, Brk1, Bsg, Btg2, C3, Calm1, Ccna2, Ccnb1, Ccnb2, Ccndbp1, Ccng2, Cct7, Cd164, Cd63, Cdc42se1, Cdk2ap1, Cetn3, Cfdp1, Chtop,
Cks1b, Clic1, Cox17, Cox6a1, Cox6c, Cpe, Cryl1, Cryz, Cs, Cstb, Ctdsp2, Ctnnb1, Cxcl5, Cyb5r3, Dazap2, Ddah2, Ddx17, Ddx39b, Ddx5, Degs1, Dek, Dnajc9, Dpy30, Dscaml1, Dtymk,
Dync1h1, Ect2, Edem3, Eef2, Lbp, Eif3m, Eif5, Ephx1, Ergic3, Erh, Ermp1, Ewsr1, Exosc4, F11r, Fasn, Frmd8, Fyttd1, Gabarap, Gapdh, Gm10845, Gm11847, GM19558, Gm7334, Gmnn, Gng5,
Golga4, Golph3, Gpi1, Gsk3a, Gsn, Gstp1, Gsr, H1f0, H2-D1, H2az1, H2az2, H3f3a, Hdlbp, Higd2a, Hk1, Hmgb2, Hmgcs1, Hmgn2-ps1, Hmgn5, Hnrnpm, Hsbp1, Hsp90aa1, Hsp90b1, Hspa8, Hspa9,
Hspd1, Idh2, Igf1r, Ilf3, Iqgap3, Jpt1, Kcnk1, Kdg4, Kpna2, Krt8, Lamp1, Ldha, Marchf5, Marchf6, Matr3, Mcm3, Mcm4, Mdh2, Mela, Mir686, Mrfap1, Mrpl18, Mtch2, Myh9, Naga,
Ncaph2, Nckap1, Ndufc1, Ndufs2, Nek7, Nono, Nop10, Npm1, Nsmce4a, Nutf2, Oat, Oga, P4ha1, Paip2, Papss1, Pcna, Pdcl3, Pgam1, Pgk1, Pisd, Plec, Plekhb2, Plin2, Plk4, Pnrc2,
Pomp, Ppia, Ppp1cb, Prelid1, Prkacb, Prmt1, Psma2, Psmb6, Psmc6, Psmd14, Ptma, Ptov1, Rab18, Rabggtb, Rack1, Rad21, Ranbp1, Rbbp4, Rbm3, Rbm8a, Rce1, Rdh11, Rere, Rpa1, Rpl13,
Rpl18, Rpl23a, Rpl3, Rpl37, Rpl5, Rpl7, Rps10, Rps11, Rps15a, Rps19, Rps24, Rps26, Rps27rt, Rps3, Rps3a1, Rps5, S100a11, Sat1, Scpep1, Sec11a, Sec61a2, Selenof, Selenot, Serpinb6a, Serpinh1,
Sfxn1, Slc25a11, Slc25a4, Smad4, Smc4, Snrpb, Snrpe, Snx6, Sparc, Spint1, Sptbn1, Srsf11, Ss18, Stmn1, Stx2, Sumo3, Sun2, Supt6, Tceal9, Tef, Timm13, Tiparp, Tmem176a, Tmx1, Tpt1,
Tsen34, Tspan33, Tspo, Tuba1b, Tuba1c, Txn1, Txnip, Txnrd1, Uba2, Ubb, Ugdh, Uhrf1, Unc50, Uqcrb, Usp1, Vamp8, Vmp1, Vps26a, Wdr1, Wfdc2, Wls, Xpnpep1, Xpr1, Ybx3, Ywhah,
Zfp281

Gene set: aldosterone 5839 mouse GSE434 sample 3655
Study: GSE434
